Gene list: Nemaline Myopathy C0206157 mouse GSE3384 sample 160
Species: Mus musculus
Database: Enrichr library Disease Perturbations from GEO
Study: GSE3384
Set type: genes differentially expressed in disease samples or models against controls
Resource: http://www.ncbi.nlm.nih.gov/geo/

Up-regulated or higher (276):
Prkar1a, Iigp1, Padi2, Cnbp, Psmd4, Prune1, Pgam2, Kif1c, Trp53inp2, Ubl3, Nutf2, Svil, Plekhb2, Slc41a1, Vps4a, Ilrun, Sf3a2, Pnpla2, Actb, Polr2l, Rbbp7, Ywhag, Ndufb3, Abcb4, Laptm4a,
Hsp90ab1, Rbx1, LOC674800, Ube2b, Ndufs2, Wfs1, Lpl, Sdhb, Lmo7, Myf6, Adss1, Strn3, Jtb, Brox, Lamp1, Rab11fip5, Psmc2, Hibadh, Ppp3ca, Lsm14b, Mef2c, Map2k3, Mef2d, Psmd6, Ndufb5,
Rnasek, Adcy2, Mapk12, Hadhb, Rpl5, Atp6v1g1, Zfp91, Fth1, Jund, Rab11b, Mrpl18, Polr2m, Ywhaz, Mdh2, Gabarap, Casq1, Ndufs5, Dynll2, Myom2, Rplp0, Dusp1, Mb, Grina, Rbm38, Mllt3,
Eif1, Amot, Atp2a1, Cyc1, Pdlim1, Kdelr1, Chchd10, Ankrd2, Myom1, Arl6ip5, Maf1, Pnrc2, Tpm3, Ndufa5, Tcea3, Ube2v1, Zfp703, Atp5pf, Cacna2d1, Acta1, Ndufs3, Plec, Myoz1, Ptp4a3, H19,
Gsk3a, Acadl, Prpf19, Coq9, Slmap, Ldha, Bin1, Cryab, Fabp3, Pomp, Paip2b, Acadm, Ap4s1, Coq10a, Aimp2, Mrps14, Arih1, Samm50, Psma7, Irs2, Tnnt1, Cacna1s, Vamp5, Dmpk, Atp5mk,
Tnnt3, Hspa1a, Smdt1, Capns1, Clip1, Arfgap2, Igf1r, Hdlbp, Egln2, Vcp, Atp6v0e2, Srpk3, Hspb8, Atp1a2, Ak1, Cav3, Cisd1, Ppara, Oaz2, Rps24, Lmna, Mknk2, Myh14, Sypl1, Inppl1,
Ncor2, Mast2, Zbtb17, Tpm2, Pvalb, Rhoq, St3gal5, Psmd7, Sypl2, Hspa1l, Pptc7, Myl12a, Isca1, Slc66a2, Rcan1, Hmgcl, H2af-ps2, Txn2, Adh1, Psmb5, Stmp1, Scn1b, Hsph1, Ryr1, Pdlim3,
Sh3bgr, Nfic, Tnnc2, Psmd12, Uqcrc1, Nrap, Pold2, Bzw2, Higd2a, Nucleolin, GM19558, Sgcg, Gpam, Ldb3, Rps3, Cops8, Dctn1, Timm17a, Hspd1, Aco2, Tpi1, Tnni1, Rtn2, Marchf6, Sspn,
Cs, Popdc3, Xpr1, Mpc2, Xirp1, Aldoa, Dynll1, Park7, Hspa8, Mapt, Gng5, Rab12, Egln1, Eid1, Psma3, Hspg2, Vbp1, Psmb7, Smyd1, Actn3, Banf1, H3c14, Pfn2, Psmb1, Gys1,
Ca3, Ckmt2, Psma6, Fhl1, Pdha1, Slc25a4, Ube2g1, Cd74, Fem1a, Cog6, Cct7, Ndufs6, Mapkapk2, Sqstm1, Myl1, Cox7a2, Twf2, Bag3, Gpc1, Prmt1, Gorasp2, Nfe2l1, Prnp, Vps72, Tpt1,
Eef1a2, Snx3, Rpl34, Arf1, Eif1b, Gapdh, Hcfc1r1, Camk2b, Nr4a1, Capn1, Myl2, Pde4dip, Epn1, Psmc6, Hsd17b4, App, Hspa1b, Csrp3, Ptp4a2, Ankrd28, Prdx6, Tmed4, Ndufa7, Idh2, Rnf10,
Oaz1-ps

Down-regulated or lower (324):
Abcc3, Acaa2, Acsl1, Acss1, Actc1, Actg1, Actr2, Adipoq, Adk, Agt, Ahnak, Ahsg, AI314034, Ak4, Akr1a1, Akr1b1, Akr1c6, Alas1, Alb, Ambp, Ang, Anxa2, Apcs, Hap1, Apoa1,
Apoa2, Apoa4, Apoa5, Apoc1, Apoc4, Apoe, Apoh, Arg1, Arhgdib, Tat, Atox1, Atp5f1e, Atp5mj, Atp6v0b, B2m, B4galt1, BC017643, BC026585, Bsg, C3, C4a, C8g, Cat, Ccl21a, Ccn2,
Ccnl2, Cd1d2, Cd81, Cdo1, Ceacam1, Cebpa, Cebpb, Ces1c, Ces1d, Ces3a, Cfd, Cfhr4, Cfi, Cfl1, Chchd3, Clk1, Clptm1l, Cltc, Comt, Cox5b, Cox6a2, Cox7b, Cox8b, Cp, Cps1,
Crip1, Csrp2, Cst3, Cstb, Scp2, Ctnnb1, Ctnnd1, Cxxc1, Cyb5a, Cyp2a5, Cyp2c38, Cyp2c39, Cyp2c67, Cyp2d10, Cyp2d26, Cyp2e1, Cyp2f2, Cyp4v3, Dbi, Dcn, Ddx39b, Dnaja1, Dstn, Ech1, Eci1,
Eef1a1, Lbp, Eif2s3x, Eif4a2, Elob, Elovl5, Emp1, Erdr1x, Errfi1, Fabp1, Fah, Fasn, Fga, Fgb, Fgg, Fh1, Fkbp4, Flcn, Fmc1, Fmo3, Ftl1-ps2, Gabarapl1, Gas1, Gc, Gcdh,
Gjb2, Gltp, Glul, Gm10221, Gm10845, Gm11353, GM19286, Gm6570, Gnai2, Gnmt, Gpr12, Gpr50, Gpx3, Grcc10, Gsn, Gstm1, Gstm2, Gstz1, H2-D1, H2-K1, H2-K2, Hamp, Hba-a1, Hbb-b1, Hbb-b2,
Hgs, Hk2, Hmox1, Hnrnph1, Hp, Hpx, Hsp90b1, Hspa5, Htra2, Ica1, Ifitm3, Ift88, Igf1, Igkc, Igkj1, Igkv4-58, Igkv4-68, Igkv4-91, Inmt, Inpp4a, Itih3, Itih4, Kng1, Lgals1, LOC100048884,
Lpin1, Lrg1, Ltbp4, Ly6c1, Lyz2, Mfge8, Morf4l1, Mrpl3, Mrpl30, Mt1, Mt2, Mtch2, Mug3-ps, Mup3, Mup4, Mup5, Mup7, Myh1, Myl3, Mylk, Ndufa11, Ndufa13, Ndufa8, Ndufb10, Ndufs1,
Ndufv1, Nipsnap2, Nudcd3, Orm1, Pabpc1, Pcbp2, Pck1, Pdhb, Pemt, Pfkm, Pgrmc1, Pigr, Pla2g1b, Plg, Plin4, Plk3, Plp2, Pnrc1, Pon1, Ppia, Ppl, Prdx3, Ptma, Ptms, Pxmp2,
Pygm, Pzp2, Rack1, Rarres2, Rere, Retreg1, Rnase4, Rpl10, Rpl10a, Rpl13, Rpl21, Rpl22l1, Rpl27a-ps4, Rpl28, Rpl36, Rpl37, Rpl37a, Rpl41, Rplp1, Rps10, Rps11, Rps15a, Rps16-ps2, Rps19, Rps27,
Rps27a, Rps28, Rps3a1, Rps5, Rps6, Rps7, Rragc, Rsrp1, S100a11, S100a6, Sar1a, Scd1, Scx, Sdha, Sdhc, Sec16a, Serpina1a, Serpina1b, Serpina1c, Serpina1e, Serpina3n, Serpinc1, Serping1, Serpinh1, Sft2d1,
Sgk1, Slc25a11, Slc25a15, Mup1, Slc38a4, Snrpb, Sod1, Sox13, Sparc, Sprr1b, Srebf1, Srsf2, Stard10, Surf4, Tagln, Me1, Tdo2, Tff1, Thrsp, Timm17b, Timp3, Tkt, Tmem119, Tmem129, Tmem205,
Tmem250, Tmem70, Tmod3, Trpc4ap, Tspo, Tuba1a, Tuba1c, Tuba8, Tubb5, Ubb, Ubc, Ube2l3, Ugt1a10, Ugt2b5, Uox, Upp2, Uqcr11, Uqcrb, Uqcrc2, Uqcrh, Vtn, Wfdc21, Ybx3, Zfp94
